# GENES_CORRELATED_WITH_RAC1_DEPENDENCY

Organism: Homo sapiens
Source: MSigDB 2026.2.Hs, computational perturbation signatures

Genes correlated with the sensitivity to CRISPR knockdown of gene RAC1. The procedure to generate this gene set is as follows: we began by generating a CRISPR sensitivity vector using the negative relative cell viability readouts from the DepMap CRISPR screen (release 25Q3, Broad Institute) for gene RAC1. We aligned this dependency data with DepMap global mRNA expression data (CCLE mRNA, release 25Q3), retaining only the 1,106 cell lines present in both datasets. The overlapping samples were randomly partitioned into a Training Set (66%) and a Test Set (34%). Using an information-theoretic association metric, we quantified the association between the CRISPR dependency target and the mRNA expression of every gene in the training set. This process ranked genes based on how closely their expression aligned with the specific gene RAC1 CRISPR dependency. Subsequently, we performed a gene set optimization procedure. Using varying numbers of the top-ranked genes we constructed candidate gene signatures. We then computed the association of their ssGSEA-derived enrichment scores against the CRISPR target, and identified the gene set size that maximized the association score in the training data. This procedure defined the final genetic perturbation-based gene set for gene RAC1. Finally, we validated the gene set against the target in the test set to ensure it exceeded a minimum association threshold (0.20).

Members (130):
ADAM9, AFAP1, AFAP1L1, AMOTL2, ANTXR1, ANXA2, ANXA5, ARHGAP29, ARHGEF28, ARMC9, AXL, BDNF, BICC1, C5orf15, CALD1, CALU, CAP2, CAPN2, CAVIN1, CCDC80, CCN1, CCN2, CD151, CD276, CD59,
CD63, CHST3, CNN3, COL12A1, COL18A1, COL4A1, COL4A2, COL6A1, CRIM1, CRTAP, CTNNA1, CTSA, CTSL, CYBRD1, CYTH3, DAB2, DAG1, DCBLD2, DKK3, DSTN, FAM114A1, FHL2, FKBP9, FN1, FRMD6,
FSTL1, FZD7, GNG12, GNS, GPR39, GPX8, GULP1, HEXB, HTRA1, IL6ST, ITGA3, ITGAV, ITGB1, ITGB5, ITGB8, KIRREL1, LAMA4, LAMB1, LAMB2, LAMC1, LAPTM4A, LMNA, MATN3, MGAT4B, MID1,
MYOF, NDST1, NECTIN3, NIBAN2, NID1, NUAK1, P3H2, PARVA, PEA15, PHLDA3, PHLDB1, PHLDB2, PKD1L2, PLAT, PLK2, PLSCR4, PPIC, PPP2R3A, PRRG1, PRSS23, PTPN14, PTTG1IP, PXDC1, RAI14, RASSF8,
RBMS2, RBPMS, RHOC, RRAS, RTL8C, RTN4, SEMA3C, SERTAD4, SHISA4, SMARCA1, SNX21, SNX7, SRPX, SUMF1, SYDE1, TEAD1, TGFB1I1, THBS1, TIMP2, TMEM115, TNFRSF12A, TPM1, TSPAN4, UACA, UBTD1,
VAMP3, VXN, WTIP, WWTR1, YIPF5
